Zaprinast
Homo sapiens, Enrichr library LINCS L1000 Chem Pert Consensus Sigs

Set type: genes differentially expressed after treatment with a drug or compound
Resource: https://maayanlab.cloud/sigcom-lincs/#/Download

Up-regulated or higher (248):
SLC27A2, UBE2E1, TPSAB1, MDFIC, SGCB, S100A10, GRWD1, ACLY, SAMHD1, GADD45G, FABP7, HOXC6, TFEC, S100A7, ALDH3B2, DHRS3, ANXA1, FGFR3, CLU, KHDRBS3, CLEC2B, SHC1, CLEC10A, C1QBP, DKK1,
MAL, RCN2, MPO, ANXA2, CAMP, MAN1A1, CFAP298, TPSB2, DPYD, EXOC5, CYP4B1, CD74, RBMS1, CASP10, MRPL15, MSMB, TENT5A, HLA-DRA, CPPED1, ACE2, AGPAT5, ENPP2, DLGAP5, NR2F1, SNTB1,
CPD, CALCRL, FAM107A, LAPTM4B, TRAT1, ENC1, AP1S2, PARL, AKR1C3, CDC42, DCBLD2, TNFSF10, PDP1, CTSC, SRSF1, BANF1, IGFBP5, SELL, GYG1, ERAP2, CNN3, AQP3, EMX2, GULP1, BCAT1,
RRS1, PIMREG, AKAP12, MRPL58, NUSAP1, CRISP3, AIMP1, LCN2, NCOA1, CD59, USP7, IQGAP2, SVIL, RNF144A, PIK3R1, S100A8, COG7, FAM171A1, KYNU, MRS2, DLK1, PDPK1, NSMAF, CHPT1, TGFBR2,
SMAGP, WWTR1, CHMP6, GUCY1A1, STC1, CPVL, AFP, LMO4, UBL3, HLF, TPM4, GASK1B, DEFB1, HDAC9, PIR, EPAS1, CBR3, PSMA3, PIP, NUBP1, TMEM168, PRMT1, LTF, ADGRA3, NME4,
GTPBP8, CENPU, HOXB2, RDX, PDE4B, RBM7, PLPP1, LGALS2, CSTA, RPS5, TIAM1, CHEK2, FZD6, CXCL8, TIMM9, DEPTOR, MGST2, AKR1C2, TMEM126B, WT1, PDHX, SERINC5, COMMD10, ERH, FOXC1,
S100A2, CCNA2, EYA1, GLDC, PFN2, ESRP1, CCNB2, FAR2, CLDN8, MIS18A, GPNMB, MGAM, SPTSSA, F2RL1, MRPL3, NUDT9, MAPK6, ITPR1, MAD2L1, HLA-DRB1, GLUL, ICAM3, TBX2, MAPK1, CDK2AP1,
ARFGEF1, FGF13, NQO1, BCLAF1, GPRC5B, CD1D, AFF1, GPR88, PEX3, LYPLA1, IRX5, DACH1, ARHGAP15, MAP7, GDF3, NDUFAB1, MARCKS, SCYL3, LY86, ALCAM, PLBD1, RANBP1, TUBB2A, NPY, HLA-DQB1,
ARHGDIB, GIMAP6, PMM2, OSR2, PLP1, HLA-DMB, PLPP3, AKR1C1, RARA, IL6ST, LPAR6, SCARB2, SELENOP, IKZF1, CLGN, HLA-DQA1, DNMT3B, KRAS, MUC4, IMP3, CD9, RAD23B, GPC3, CD44, CRYBG3,
EIF5, NR1D2, CSGALNACT1, CTSG, ALDH3A1, S100A9, SCG2, CD48, PAICS, SINHCAF, TCEAL1, NUDT15, HMGCS2, CKS1B, AKR1B10, PGD, ANGPT1, CES1, IL13RA2, TNC, OIP5, SNAP25, SMAD1

Down-regulated or lower (248):
SCGB2A1, RGS16, PLSCR3, NMRK1, EEF1A2, SOWAHC, HMGCS1, EFEMP2, SCGB1D2, MAOA, CXCL13, SERPINB9, RNF128, IPO13, PLAAT3, ADAM9, AKR7A2, TPD52L2, PCNA, MT1X, GPER1, PFKM, HTATIP2, MT1F, SCUBE2,
ZBTB20, EEF1D, SDC1, CA12, RASSF2, KLHDC10, UGDH, MTCL1, TSC22D3, CFB, SLC4A4, PTPRE, GPR137B, MYBL1, DNAJB2, SERPINB1, PRSS21, HSPA13, RRBP1, DDAH1, IFI6, CDK14, ANXA6, DRAM1, G0S2,
SERPING1, CHAC1, NNMT, SPON2, TMPRSS3, GREM1, SLC20A1, LDOC1, CFHR2, RTN2, CD81, MFAP2, ARAP2, SERPINB5, SLC2A10, ABCC5, SDC3, ITPRID2, GUSB, BIRC3, ADAM8, RND3, MINK1, FXYD3, HOPX,
COL9A2, SCG5, FTH1, CPS1, STK10, EZR, PLEK2, MMP7, TMEM176B, RABAC1, EDN3, PROM1, CEMIP2, NELL2, IFI30, HMG20B, FBN2, MATN2, DIPK1A, TSPAN13, ADCY9, TMEM176A, MGLL, CNOT4, AOX1,
ECM1, CDH1, CTSF, GC, CTSD, FSTL1, ASS1, ARHGEF2, AMIGO2, RARRES2, LSM5, NT5E, FBLN2, IRS2, PDE4A, TFF3, KLF11, MLPH, LPCAT1, HEPH, SLC39A8, CYP27B1, DSTN, AOC1, HIP1R,
SLC30A1, MT1M, SLC39A14, TES, PPP1R16B, MT1HL1, NVL, TAP1, NDRG1, VAMP1, LY6E, SCD, MBOAT2, SYNPO, CTSZ, ATP2A3, KRT18, ARNT2, VNN1, DEGS1, IER5, LUM, MT1G, CDC25B, CEACAM5,
HMOX1, PLAT, SLC24A3, NPY1R, PLEKHM1, ABCG1, HLA-G, VEGFA, ACADVL, C4BPA, AICDA, KRT14, NEFH, FUT1, CYP26B1, SCGB2A2, LGALS4, PAPSS2, BGN, IFI27, TOM1L1, JCHAIN, SAMSN1, TIMP1, SLC38A4,
CEBPB, PLEKHA5, FZD10, EFNA1, MXRA5, RET, MSN, LIMCH1, TBC1D4, CARMIL1, ATP1A2, CXCL14, KRT8, CCN1, ASNS, FKBP11, QSOX1, KLK10, CARD10, WDTC1, HSD17B2, CLIP2, DNAJC12, HLA-F, LAMB3,
INHBB, MAPKAPK2, NFIB, GPRC5A, RPL39L, ZNF83, POU2AF1, DNAJA3, MMP19, HLA-C, PTHLH, NME3, AGRN, FABP4, MRPS16, KRT17, KRT23, COCH, PTEN, SLC75A1, SLC1A1, TUBB2B, COL3A1, MT2A, EXT1,
PTPRC, TRAPPC3, CSRP1, MT1H, SDC4, PRAME, RBCK1, CRABP2, RAB29, MME, FKBP9, TRIB3, ACKR3, MT1E, RBM34, KRT7, FBXO28, SIDT2, HSDL2, GOLGA8H, ISLR, CANT1, TFAP2A
